Gene set: spiramycin
Species: Homo sapiens
Database: Harmonizome dataset LINCS L1000 CMAP Chemical Perturbation Consensus Signatures
Set type: small molecule perturbation
Association: gene-small molecule associations by differential expression of gene following small molecule perturbation
Measurement: gene expression by L1000 assay

Increased expression (5):
GLI2, CASK, CASP10, ADO, DFFA

Decreased expression (2):
- PUF60 (poly(U) binding splicing factor 60)
- HSD17B14 (hydroxysteroid 17-beta dehydrogenase 14)
